Expression In 12 Mon YAC128 HD Mice GSE18551
Homo sapiens, Enrichr library HDSigDB Human 2021

Study: GSE18551
Set type: gene signatures collected for Huntington's disease research
Resource: https://www.hdinhd.org/

Genes (132):
- ACKR4 (atypical chemokine receptor 4)
- ACTN2 (actinin alpha 2)
- AKAP10 (A-kinase anchoring protein 10)
- ANKRD52 (ankyrin repeat domain 52)
- ARG2 (arginase 2)
- BDH1 (3-hydroxybutyrate dehydrogenase 1)
- BIRC6 (baculoviral IAP repeat containing 6)
- BTBD19 (BTB domain containing 19)
- C1QTNF12 (C1q and TNF related 12)
- CACNA1A (calcium voltage-gated channel subunit alpha1 A)
- CACUL1 (CDK2 associated cullin domain 1)
- CASP9 (caspase 9)
- CATSPERE (catsper channel auxiliary subunit epsilon)
- CCL19 (C-C motif chemokine ligand 19)
- CDADC1 (cytidine and dCMP deaminase domain containing 1)
- CDR2 (cerebellar degeneration related protein 2)
- CLASP2 (cytoplasmic linker associated protein 2)
- CLDND1 (claudin domain containing 1)
- CLN3 (CLN3 lysosomal/endosomal transmembrane protein, battenin)
- CNOT4 (CCR4-NOT transcription complex subunit 4)
- CNOT6L (CCR4-NOT transcription complex subunit 6 like)
- COQ8A (coenzyme Q8A)
- CPLANE1 (ciliogenesis and planar polarity effector complex subunit 1)
- DACT1 (dishevelled binding antagonist of beta catenin 1)
- DCLK1 (doublecortin like kinase 1)
- DDIT4L (DNA damage inducible transcript 4 like)
- DMTF1 (cyclin D binding myb like transcription factor 1)
- EFNB2 (ephrin B2)
- ELMOD3 (ELMO domain containing 3)
- ENOX1 (ecto-NOX disulfide-thiol exchanger 1)
- ENPP1 (ectonucleotide pyrophosphatase/phosphodiesterase 1)
- EPYC (epiphycan)
- FANCM (FA complementation group M)
- FASTKD1 (FASTK mitochondrial RNA regulator 1)
- FBXO22 (F-box protein 22)
- FIRRE (firre intergenic repeating RNA element)
- FRAS1 (Fraser extracellular matrix complex subunit 1)
- FZD4 (frizzled class receptor 4)
- GABPB2 (GA binding protein transcription factor subunit beta 2)
- GALNTL6 (polypeptide N-acetylgalactosaminyltransferase like 6)
- GGNBP2 (gametogenetin binding protein 2)
- GLIPR1 (GLI pathogenesis related 1)
- GNAS (GNAS complex locus)
- GNL2 (G protein nucleolar 2)
- GRIA1 (glutamate ionotropic receptor AMPA type subunit 1)
- GRIK2 (glutamate ionotropic receptor kainate type subunit 2)
- H1-2 (H1.2 linker histone, cluster member)
- HHIP (hedgehog interacting protein)
- HIF1AN (hypoxia inducible factor 1 subunit alpha inhibitor)
- HSD17B10 (hydroxysteroid 17-beta dehydrogenase 10)
- IFFO2 (intermediate filament family orphan 2)
- IFNA1 (interferon alpha 1)
- IFNA10 (interferon alpha 10)
- IFNA13 (interferon alpha 13)
- IFNA14 (interferon alpha 14)
- IFNA16 (interferon alpha 16)
- IFNA17 (interferon alpha 17)
- IFNA2 (interferon alpha 2)
- IFNA21 (interferon alpha 21)
- IFNA4 (interferon alpha 4)
- IFNA5 (interferon alpha 5)
- IFNA6 (interferon alpha 6)
- IFNA7 (interferon alpha 7)
- IFNA8 (interferon alpha 8)
- IL17RC (interleukin 17 receptor C)
- INTS6 (integrator complex subunit 6)
- IP6K1 (inositol hexakisphosphate kinase 1)
- KDM6A (lysine demethylase 6A)
- LIMCH1 (LIM and calponin homology domains 1)
- LINS1 (lines homolog 1)
- LONRF2 (LON peptidase N-terminal domain and ring finger 2)
- LRRC3 (leucine rich repeat containing 3)
- MAGI1 (membrane associated guanylate kinase, WW and PDZ domain containing 1)
- MAP1LC3B (microtubule associated protein 1 light chain 3 beta)
- MAP1LC3B2 (microtubule associated protein 1 light chain 3 beta 2)
- MAP3K12 (mitogen-activated protein kinase kinase kinase 12)
- MAPK6 (mitogen-activated protein kinase 6)
- MPHOSPH9 (M-phase phosphoprotein 9)
- MRPL48 (mitochondrial ribosomal protein L48)
- NCOA7 (nuclear receptor coactivator 7)
- NOLC1 (nucleolar and coiled-body phosphoprotein 1)
- NOP56 (NOP56 ribonucleoprotein)
- NPAS2 (neuronal PAS domain protein 2)
- NTM (neurotrimin)
- NUMA1 (nuclear mitotic apparatus protein 1)
- NUP214 (nucleoporin 214)
- PCNX1 (pecanex 1)
- PELI1 (pellino E3 ubiquitin protein ligase 1)
- PIWIL2 (piwi like RNA-mediated gene silencing 2)
- PKP2 (plakophilin 2)
- PLS1 (plastin 1)
- PLXND1 (plexin D1)
- PPP1R9A (protein phosphatase 1 regulatory subunit 9A)
- PTGER4 (prostaglandin E receptor 4)
- RAB21 (RAB21, member RAS oncogene family)
- RABGAP1L (RAB GTPase activating protein 1 like)
- RAD23B (RAD23 nucleotide excision repair protein B)
- RALGAPA1 (Ral GTPase activating protein catalytic subunit alpha 1)
- RBM20 (RNA binding motif protein 20)
- RFX4 (regulatory factor X4)
- RIC3 (RIC3 acetylcholine receptor chaperone)
- RIC8A (RIC8 guanine nucleotide exchange factor A)
- RNF20 (ring finger protein 20)
- RSL1D1 (ribosomal L1 domain containing 1)
- SAXO2 (stabilizer of axonemal microtubules 2)
- SBK1 (SH3 domain binding kinase 1)
- SCAF8 (SR-related CTD associated factor 8)
- SESN2 (sestrin 2)
- SF3B6 (splicing factor 3b subunit 6)
- SIAH1 (siah E3 ubiquitin protein ligase 1)
- SLC1A2 (solute carrier family 1 member 2)
- SLC35A5 (solute carrier family 35 member A5)
- SLC6A1 (solute carrier family 6 member 1)
- SLF1 (SMC5/6 complex localization factor 1)
- SMAD1 (SMAD family member 1)
- SMC6 (structural maintenance of chromosomes 6)
- SMOX (spermine oxidase)
- SOAT1 (sterol O-acyltransferase 1)
- SPIRE1 (spire type actin nucleation factor 1)
- STARD4 (StAR related lipid transfer domain containing 4)
- TBL1X (transducin beta like 1 X-linked)
- TBL1Y (transducin beta like 1 Y-linked)
- THOC1 (THO complex subunit 1)
- TIMP4 (TIMP metallopeptidase inhibitor 4)
- TMEM250 (transmembrane protein 250)
- TOMM70 (translocase of outer mitochondrial membrane 70)
- UBE3A (ubiquitin protein ligase E3A)
- URM1 (ubiquitin related modifier 1)
- UTY (ubiquitously transcribed tetratricopeptide repeat containing, Y-linked)
- ZMIZ1 (zinc finger MIZ-type containing 1)
- ZNF436 (zinc finger protein 436)
- ZW10 (zw10 kinetochore protein)
